# Ethylene Glycol-3525 mg/kg in Water-Rat-Bone marrow-5d

Organism: Rattus norvegicus
Source: Enrichr library DrugMatrix
Set type: genes differentially expressed in rat or human cells and tissues after a compound
Resource: https://ntp.niehs.nih.gov/drugmatrix/

Up-regulated or higher (317):
Prdx2, Pnp, Psma6, Ciao2a, Selenop, Bnip3l, Bola3, Cndp1, Psmd13, Arhgdib, Dhrs1, Tspan8, Hp, Ifrd2, Psmd6, Mob2, Anxa1, Lrba, Tspan3, Ewsr1, Cd48, Comt, Ethe1, Ube2b, Coa5,
Mpp1, Utp3, Dnaja2, Nit1, Tars1, Ndufa5, Pgam1, Rsad2, Hck, Pcna, Lyl1, Ssb, Rps17, Fam89b, Col10a1, C1qa, Cma1, Snrpb, Taldo1, Pgk1, Rnf10, Farsb, Ppp1cc, Emb, Tbca,
Psma1, Cxcl12, Atp5f1c, Tmcc2, Nap1l1, Trappc1, Ybx1, Eif3h, Hspa5, Ybx3, Kifc1, Adgre5, Pik3cd, Cd1d1, Nap1l4, Tpm4, Nop53, Smad5, Anp32a, Grn, Il16, Pfdn5, Eif2s1, Copz1, Slc16a1,
Mrpl18, Cpa3, Erp29, Spp1, Phospho1, Ppp1r12c, Tmem222, Sparc, Rnaset2, Popdc2, Cd74, Clec4a3, Prf1, Atp1b3, Rpl32, Vsir, Ppp1ca, Psmb3, Npc2, Ccz1, Tmem176a, Gclm, Rab11b, Prkd3, Alox5ap,
Rpl35a, Ptpn18, Nkg7, Hspa8, H2az2, Pycard, Mmp9, Oxsr1, Psmb10, Emc6, Hmox1, Rab4b, Snrnp40, Pgghg, Rps7-ps20, Idh3g, Ddx39a, Fmnl1, Npm1, Ucp2, Plcl2, Trak2, Cd36, Smco4, Lamtor2,
Samm50, Gda, Srd5a3, Eef1e1, Gypc, Cnn2, Ctse, Ctss, Wbp2, Bud23, Hnrnpf, Vps29, Rhog, Septin2, Tfdp1, Bpgm, Luc7l2, Stmp1, Lsp1, Cmpk2, Creg1, Fcnb, Cd63, Trir, Pip4k2a,
Gadd45a, Msrb1, Echdc2, Capg, Dohh, Eef1b2, Trim28, Eif3g, Spc24, RGD1561181, Fermt3, Ypel3, C1h11orf98, Hipk1, Tmbim6, Plbd1, Cops9, Ubqln1, Cpeb4, Nsun2, Lbr, LOC498277, Bap1, Sft2d1, Ssna1,
Nudt4, Aif1, Myo9a, Dnase1l3, Gbe1, Raly, Clta, H2ax, Fam117a, Fech, Sdhb, Cdc42ep3, Khk, Hemgn, Nxt1, Rac1, Eif2s2, Sms, Clns1a, Ran, Ypel4, Uqcrh, Sap18, Akr1a1, Psma2,
C1qb, Rpl39, Rpl29, Psmb4, Rpsa, Hmgb1, Mmp14, Rpl10a, Nop10, Exoc3l4, Cdc25b, Isca1, Atp5pb, Coxfa4l3, Limd2, Rps11, Brd2, Cotl1, Rhoa, Cdr2, Acta2, Serp1, Atp6v1c1, Canx, Fbl,
Slc7a7, LOC100912041, Sdf2l1, Lcp1, Cks2, Bcas2, Acp5, Cib1, Ndufb8, S100a4, Gdi2, Ostf1, Mrps25, C18h18orf32, Dazap1, Kdelr1, Mybl2, Srrm2, Eif4a1, Alox15, Fcna, Cox5a, Arpc1b, Sert1, Eef1g,
Maf1, Llph-ps1, Arpc1a, Puf60, RT1-Da, Nlgn2, Cstb, Cdkn3, Dek, Rpl6, Dhrs11, Plac8, Hmbs, Rbm3, C3, Calm3, Git2, Prex1, Tacc3, Lrg1, Ccl6, Mxd3, Srsf5, Nsa2, Ndufs7,
Carhsp1, Cmtm7, Mrps16, Ca2, Mob1a, Cox7a2l, Ctdsp1, Pglyrp1, Mgat3, Psma4, Ifit1, Rps5, Bri3, Dynll1, Cd302, Rps10, Col9a2, Snw1, Atp6v0b, Rps3a, Prkd2, Cycs, Atp5f1d, Zfp638, RGD1563521,
Rps20, Lyz2, Acly, Amfr, Apoa1, C1qc, Btf3, Rrm1, Ctsz, Mrps7, Rpp30, Tpt1, RT1-DMb, Adprs, Usp7, Ubqln4, Urah

Down-regulated or lower (283):
Abtb2 Adora1 Adora3 Adra1b Adra2b Ahcy Akap4 Alpk3 Ankrd10 Ankrd13c Anp32e Ap1s2 Ap2m1 Araf Arf4 Arhgap8 Arl6ip5 Asic3 Tat Atp1a3 Atp2b1 Atp5mc3 Atp6ap2 B3GNT1 Baat
Babam2 Banf1 Bzw2 Cabp7 Capn15 Ccr5 Cd53 Cdk11bl1 Cdk19 Cdkn2c Ceacam1 Cfl1 Cggbp1 Chst10 Clcn1 Clk4 Cltc Cnot8 Cnp Copb2 Cops4 Cox18 Cr1l Crmp1 Ctbp1
Cxxc5 Cyp1b1 Dapk1 Dbndd2 Ddx54 Diaph1 Dnmt1 Dus1l Dusp2 Dusp7 Ebf1 Eif4e Eif5 Emc10 Emc3 Eri1 Ermard Etnk1 Faap24 Fbxo11 Fbxo7 Fbxw5 Fem1b Fgl2 Fkbp1a
Flna Foxa3 Foxm1 Fth1 Gatad2b Gfra3 Ghdc Glcci1 Gldc Gle1 Glod5 Gmfg Gpbp1 Gphn Gripap1 Grpr Gsta2 Gstp1 Guk1 H1f0 Haao Hand1 Haus4 Hdac1 HIAT1
Hmgn1 Hmgn3 Hnrnpk Hnrnpm Hpn Hrk Igfbp5 Imp4 Incenp Inhbe Ip6k1 Isca2 Itm2c Itpa Ivns1abp Jchain Jun Katnbl1 Kcnt1 Kel Kmt2b Kti12 Lage3 Lcn2 Ldhal1
Lig4 LOC366772 Lrrc41 Lsm14a Ly6g6c Lypla2 Macroh2a1 Mag Map2k5 Med24 Mknk1 Mmgt2 Mrfap1 Mrps5 Msl2 Mthfd2 Mtmr4 Musk Myh9 Ncaph2 Ndel1 Ndrg1 Ndufb11 Cbfb Nipsnap1
Notch2 Nptxr Npy Nrbp1 Nup107 Os9 Osbpl9 P2rx2 Pabir1 Pacc1 Pan3 Papss1 Pcmtd2 Pcp4l1 Pcsk7 Pcyt1a Pdcd6ip Pdlim1 Pgap6 Phb2 Pip5k1c Pkd2 Pklr Plat Pld2
Pola2 Polr1h Ppm1f Ppp1cb Ppp4r3a Prc1 Prg2 Prph Prps1 Prpsap2 Psma5 Psmd2 Psme1 Ptpn6 Ptpn7 Pts Rab43 Racgap1 Rack1 Rai14 Rbbp7 Rbm10 Rbm39 Rbm8a Rest
RGD1564906 Rpp14 Rps15 Rps19 Rps6 Rps8 Rrp7a Runx1 S100a9 S100b Sars1 Sdcbp Sec31a Selenof Septin5 Serbp1 Serpini2 Sf3b2 Shmt2 Skap2 Slc14a2 Slc30a9 Slc7a1 Slk Smc3
Smpd1 Snx5 Son Sptbn1 Srgn Ss18 Stard7 Stk10 Stk38 Stmn1 Stt3b Sub1 Suox Tacr1 Tbce Tcp1 Tfg Tgoln2 Thada Tjap1 Tln1 Tmed10 Tmed7 Tmed9 Tmem14c
Tmem50a Tnf Tnfsf12 Top1 Tprg1l Trappc13 Ttyh3 Tuba1b Txn1 Txnip Uba2 Ubl3 Uckl1 Grp Uhrf2 Unc5a Urod Usp2 Usp33 Vdac2 Vdac3 Vim Vipr1 Vps51 Vwf
Wipf1 Xpo1 Xpo7 Ywhah Zfp260 Zfp36l2 Zfp787 Zfx
